Organism: Homo sapiens
Source: Harmonizome dataset Tahoe Therapeutics Tahoe 100M Perturbation Atlas
Set type: drug perturbation
Association: gene-drug perturbation associations by differential expression of gene following drug perturbation
Measurement: gene expression by RNA-seq

Increased expression (100):
MYH9 KDM3A PPP1R15A HMGB2 LMNA NFE2L1 SPTBN1 EEF1A1 RPL3 HILPDA HNRNPA1 CCNG2 MSMO1 ACSL3 RLF LPIN1 DYRK1A HMGCS1 ZMIZ1 BHLHE40 HSPA8 UBQLN1 RNF145 BTAF1 FAM13A
HELZ KMT2E PJA2 ANGPTL4 OXSR1 EGLN1 TUFT1 SSBP2 KPNA2 LAMC1 SPAG9 NAMPT DHX15 DDIT4 FHIP1A SRP54 CENPC RBM33 ACLY H1-4 TM9SF3 PAPOLA XPO1 RPSA PLEC
FDXR LRRC59 SREBF2 RAD23B EIF2AK3 CNOT1 HIVEP2 IST1 APAF1 EIF4A2 SMAD3 VGF HMGCR COG6 SEPTIN9 YTHDC1 GPR107 SUCO ARRDC3 KIF5B COPA ESYT2 NAA35 LRRC1 YY1AP1
TPM3 RPS18 SUPT5H YPEL2 RYBP NPM1 FAM114A1 ATOSA AHDC1 ABI2 NFKBIA CCNT2 ARGLU1 EIF4B NCOR2 HNRNPU ANP32A CDK8 SNRNP200 SOX9 SAFB2 VASN PRP4K TOP1 ZNF160

Decreased expression (100):
IGF2, DDX1, GAPDH, LSAMP, PTPRD, NALF1, MEIS2, SYT1, VIM, GULP1, RBMS3, AKAP12, RPS6, LRFN5, ZBTB20, PTMA, NRG1, RPL35A, COL1A1, BCAS3, BPTF, TPT1, ACTG1, RPL23, PABPC1,
FMN1, THSD4, KLHL13, RPS24, NREP, PRKCA, CACNA2D1, DCAF7, RPL19, TRIO, SMARCC1, CADM2, TMSB10, PTPRK, TOMM20, RPL34, UNC5C, ZNF804A, RPL38, NCAM2, NFAT5, LINGO2, BMPR2, RPLP1, CRH,
CPED1, TCF7L2, SLIT2, NUCKS1, RPS3, PLAT, RPLP0, COL4A5, DNAH14, DPH6, PLEKHA5, MSI2, PCDH9, NDRG1, DNM3, SMYD3, RHOBTB3, MAP1B, CUX1, ANTXR1, SMURF2, TAS2R14, SOS1, COL3A1, BICD1,
GREM2, IFI16, DIAPH2, PACS1, ARID1B, EIF1, PDE4D, SOX4, ZNF609, HIP1, RPS8, PSD3, FNBP1, MAPK10, RPS19, REV3L, LRRFIP1, RAD51B, NBEA, IMMP2L, IGFBP3, RPL32, RPS29, B3GALT1, VMP1

Gene list: Lopinavir_CHP-212
Lopinavir perturbation in CHP-212 cell line (Tahoe Therapeutics)
